# CPC013 A549 24H-BRD-K16541732-10.0

Organism: Homo sapiens
Source: Enrichr library LINCS L1000 Chem Pert
Set type: genes differentially expressed after treatment with a drug or compound
Resource: https://clue.io/

Up-regulated or higher (77):
- CCR9 (C-C motif chemokine receptor 9)
- CLN3 (CLN3 lysosomal/endosomal transmembrane protein, battenin)
- EHMT1 (euchromatic histone lysine methyltransferase 1)
- FBXL12 (F-box and leucine rich repeat protein 12)
- GPD2 (glycerol-3-phosphate dehydrogenase 2)
- ART3 (ADP-ribosyltransferase 3 (inactive))
- C2CD5 (C2 calcium dependent domain containing 5)
- ANKRD12 (ankyrin repeat domain 12)
- EP300 (EP300 lysine acetyltransferase)
- CD40 (CD40 molecule)
- ADGRE5 (adhesion G protein-coupled receptor E5)
- BMP7 (bone morphogenetic protein 7)
- AHR (aryl hydrocarbon receptor)
- ADH5 (alcohol dehydrogenase 5 (class III), chi polypeptide)
- ERAP1 (endoplasmic reticulum aminopeptidase 1)
- HEMK1 (HemK methyltransferase 1, mitochondrial release factors N(5)-glutamine)
- CSHL1 (chorionic somatomammotropin hormone like 1)
- SOX11 (SRY-box transcription factor 11)
- PPP2R5D (protein phosphatase 2 regulatory subunit B'delta)
- CCL5 (C-C motif chemokine ligand 5)
- HMOX1 (heme oxygenase 1)
- AOX1 (aldehyde oxidase 1)
- CTRB2 (chymotrypsinogen B2)
- CASP6 (caspase 6)
- GLP2R (glucagon like peptide 2 receptor)
- CASKIN2 (CASK interacting protein 2)
- NTRK2 (neurotrophic receptor tyrosine kinase 2)
- RAB15 (RAB15, member RAS oncogene family)
- ASCL1 (achaete-scute family bHLH transcription factor 1)
- ALMS1 (ALMS1 centrosome and basal body associated protein)
- NOSIP (nitric oxide synthase interacting protein)
- ALG12 (ALG12 alpha-1,6-mannosyltransferase)
- BCL7B (BAF chromatin remodeling complex subunit BCL7B)
- KIF20A (kinesin family member 20A)
- PACSIN3 (protein kinase C and casein kinase substrate in neurons 3)
- AP1M2 (adaptor related protein complex 1 subunit mu 2)
- CBLL1 (Cbl proto-oncogene like 1)
- ARHGAP25 (Rho GTPase activating protein 25)
- CDH3 (cadherin 3)
- ADCY2 (adenylate cyclase 2)
- TRIM13 (tripartite motif containing 13)
- PKP3 (plakophilin 3)
- CRIPT (CXXC repeat containing interactor of PDZ3 domain)
- CCDC106 (coiled-coil domain containing 106)
- ATG9A (autophagy related 9A)
- CCL18 (C-C motif chemokine ligand 18)
- CYP3A43 (cytochrome P450 family 3 subfamily A member 43)
- HSD17B11 (hydroxysteroid 17-beta dehydrogenase 11)
- ABHD2 (abhydrolase domain containing 2, acylglycerol lipase)
- ABCA5 (ATP binding cassette subfamily A member 5)
- CGREF1 (cell growth regulator with EF-hand domain 1)
- CREB1 (cAMP responsive element binding protein 1)
- CNOT6 (CCR4-NOT transcription complex subunit 6)
- CLPP (caseinolytic mitochondrial matrix peptidase proteolytic subunit)
- DNAJC6 (DnaJ heat shock protein family (Hsp40) member C6)
- CD81 (CD81 molecule)
- ASB4 (ankyrin repeat and SOCS box containing 4)
- CROCC (ciliary rootlet coiled-coil, rootletin)
- C2 (complement C2)
- PHKB (phosphorylase kinase regulatory subunit beta)
- ATP2B1 (ATPase plasma membrane Ca2+ transporting 1)
- ADD3 (adducin 3)
- PTGDR (prostaglandin D2 receptor)
- EAF2 (ELL associated factor 2)
- FFAR2 (free fatty acid receptor 2)
- MNAT1 (MNAT1 component of CDK activating kinase)
- CDHR1 (cadherin related family member 1)
- ABCA6 (ATP binding cassette subfamily A member 6)
- SNCA (synuclein alpha)
- CDV3 (CDV3 homolog)
- AK2 (adenylate kinase 2)
- CGGBP1 (CGG triplet repeat binding protein 1)
- ITGA6 (integrin subunit alpha 6)
- ID2 (inhibitor of DNA binding 2)
- APOBR (apolipoprotein B receptor)
- ASRGL1 (asparaginase and isoaspartyl peptidase 1)
- CDC14A (cell division cycle 14A)

Down-regulated or lower (26):
- DLX4 (distal-less homeobox 4)
- OPRM1 (opioid receptor mu 1)
- ADCK2 (aarF domain containing kinase 2)
- OXCT1 (3-oxoacid CoA-transferase 1)
- STAT5B (signal transducer and activator of transcription 5B)
- B4GALT7 (beta-1,4-galactosyltransferase 7)
- EIF4EBP1 (eukaryotic translation initiation factor 4E binding protein 1)
- DUSP7 (dual specificity phosphatase 7)
- AASS (aminoadipate-semialdehyde synthase)
- BTD (biotinidase)
- DEGS1 (delta 4-desaturase, sphingolipid 1)
- ANKRD10 (ankyrin repeat domain 10)
- CD320 (CD320 molecule)
- SPP1 (secreted phosphoprotein 1)
- MELK (maternal embryonic leucine zipper kinase)
- RREB1 (ras responsive element binding protein 1)
- CDH18 (cadherin 18)
- APAF1 (apoptotic peptidase activating factor 1)
- ITCH (itchy E3 ubiquitin protein ligase)
- IL6ST (interleukin 6 cytokine family signal transducer)
- KCND3 (potassium voltage-gated channel subfamily D member 3)
- RBPMS (RNA binding protein, mRNA processing factor)
- CAPN1 (calpain 1)
- RAP1GDS1 (Rap1 GTPase-GDP dissociation stimulator 1)
- KIR2DS5 (killer cell immunoglobulin like receptor, two Ig domains and short cytoplasmic tail 5)
- FRAT2 (FRAT regulator of Wnt signaling pathway 2)
